# KAT5

Organism: Homo sapiens
Source: Harmonizome dataset CM4AI KOLF21J CRISPRi Gene Perturbation Atlas
Set type: gene perturbation
Association: gene-gene perturbation associations by differential expression of gene A following perturbation of gene B
Measurement: gene expression by RNA-seq

K(lysine) acetyltransferase 5. The protein encoded by this gene belongs to the MYST family of histone acetyl transferases (HATs) and was originally isolated as an HIV-1 TAT-interactive protein. HATs play important roles in regulating chromatin remodeling, transcription and other nuclear processes by acetylating histone and nonhistone proteins. This protein is a histone acetylase that has a role in DNA repair and apoptosis and is thought to play an important role in signal transduction. Alternative splicing of this gene results in multiple transcript variants. [provided by RefSeq, Jul 2008] (NCBI Entrez Gene Database, 10524)

Increased expression (316):
TXLNB, KCNH4, MMD2, LY6G5C, TGM6, PARVG, PABPC1L2B, OCM, PGM5, MYZAP, VWC2L, APBB1IP, DAO, GABRR3, GRXCR1, RS1, PCDHA6, SCGN, NIPSNAP3B, LDHAL6A, PIK3C2G, ABTB1, EGFLAM, FSTL3, MYADML2,
FYB2, HCRTR2, SPP2, TEX46, IKZF3, SLC22A6, DYDC1, PLAAT4, SPNS2, ADSS1, NXPH4, OC90, ZEB2, FOXA2, PCDHB9, BSX, PON1, TMEM176A, ATOH7, NR1H4, ATOH1, NPAP1, CRYGN, TREML1, OR52H1,
LIPN, PI15, GNLY, SPAM1, HBZ, SLC35G5, TNNI1, CXorf65, TRIM72, LRRC55, UCP1, ARHGAP36, CA6, FBLN7, FOLR2, COL8A1, SSTR5, IRAG2, APLN, TNFSF15, LCN15, MILR1, HYAL4, PKP3, HGF,
TNNT3, OSGIN1, ADAMTSL2, ANKRD34A, TRIM73, CCNB3, CIITA, TMEM276-ZFTRAF1, ZNF527, CNNM1, TRPC7, ADGRG6, UNC5CL, HTRA3, FMO2, ANO3, TMPRSS4, ASB9, ACTL6B, DOK7, RAB36, GBP3, TMOD4, SPATS1, DRC11L,
CIMIP1, SMIM32, TNS1-AS1, PRRT1B, PPDPFL, SPDYE9, ERFE, RNF227, TSPOAP1, GGTA1, H3-5, EIF2S3B, MYL10, RASD2, DMBX1, CXCL14, MSX1, CD79A, MEOX1, SP140, HPR, ABHD15, ARL5C, OR1F1, FOXD1,
ISM2, TBX20, TLR5, AWAT2, MYH13, CMKLR1, ZG16B, CCDC42, LRRN4CL, LTK, MOV10L1, GDF6, GDF9, SAMD11, CLDN22, ZAN, PDE1B, LEF1, SIX2, FZD9, ERICH6B, SLC52A1, TDRD10, C11orf16, ODF1,
C2CD4D, MUC16, TEKT1, CYP26B1, CNGB3, THBD, RMDN3, IL21R, C2orf66, FAM163A, IHH, CALML6, GABRD, TTBK1, SPTBN5, BRDT, MR1, DQX1, CAGE1, CRYBB3, PTGIR, PCP2, PLA1A, KLK6, GPR149,
CCNA1, PPP1R27, FKBP1C, PLA2G5, SFTA2, TTC22, SMPD3, SMPD1, GOLGA8H, GOLGA8N, GOLGA8T, TSPAN19, INSL6, MSMP, SAMD9, ITGB7, ARL13A, RBM24, NT5DC4, CFP, MAGED4B, PENK, SLC6A20, CLEC4A, RGS8,
PFN4, OR52N2, TMIGD2, MMP12, THEMIS, FAM9B, EPN3, CD86, XAGE3, BTBD17, OR10G4, MSLN, TMEM184A, FXYD2, AMIGO3, SDSL, RDH16, PADI6, CHRDL2, IL17D, TESK1, CYP27B1, LDHC, TNFSF4, TMC2,
MT1A, ST18, SLC8A3, DCAF8L2, LRRC74B, SP100, SERPINB9, RNF214, MYOCD, BORCS7, TINCR, ARSA, RAB21, TST, NAV3, LRRC23, CDT1, UCK1, TMEM151B, CETN3, RNASET2, BMAL2, KRT222, PEX7, CHURC1,
CCN2, NME4, SCO1, CALCR, GSKIP, TSGA10, UXS1, CFAP20, IFT122, DLGAP2, IGF2R, ZSWIM5, TRAPPC8, MTCH1, MRPL18, EIF3K, CTNNA2, GCNT2, FGF22, CHRNB4, GLMP, CAND2, DNAH12, CCBE1, PIEZO2,
EPHA3, GXYLT2, INPP4B, PHF6, PHF20L1, SAXO2, ZDHHC17, ZNF830, CIAO2A, SNRK, CYREN, SLC35F4, MPST, PHF10, PID1, IMP3, HIPK2, TLCD3A, ASB7, SLC19A2, STAC, TNK1, SUMO1, NDUFB9, CRIPTO,
RIT2, E4F1, NECAB2, MYO1E, RHOG, MAMDC2, P3H2, ZFP69, PIGX, DFFB, B3GALT6, KDR, PXYLP1, RBM8A, KATNAL1, CALN1

Decreased expression (154):
C1QTNF2, PRR15, TPR, SPDYE17, TFCP2L1, ARHGEF39, DYRK2, CBX1, MC1R, TFEB, CRHR1, DNAH6, SLC14A2, PIK3R6, CLDN23, ZMYND12, TSPAN18, ATP6V1C2, CS, GPRC5A, ZNF888, IL17C, SPMIP2, CDK20, AMBP,
INSL3, SIRT4, RSPH6A, RIN1, AKR7L, ADAM11, ASPG, LRG1, MSC, PNMA6A, CD1D, SGPP2, SCARF1, GTF2A1L, BCAT1, MTHFD1, PARP9, YPEL4, ATP5F1A, AARS1, SUPT6H, SUGT1, SPATA17, USP49, CD74,
AHSP, GPRIN1, ACTC1, H4C2, MINAR1, ZFAND3, SLC29A1, DUSP14, TOGARAM1, TIPE1, LEPROTL1, EEF1AKMT1, FKBP3, KCNH8, PRKDC, CCDC167, NIBAN1, CRIP3, DEUP1, C1orf54, DENND4A, ZNF416, FADS1, ENKUR, KGD4,
MKS1, JPT1, RAB3GAP2, TEAD2, UTRN, BNIP3L, ALKBH5, ZNF33A, PACS1, HGS, DUSP2, SACK1H, ZNF195, AIMP2, COP1, IQCE, ZNF143, RFC1, RPL29, CMTM3, MATR3, HIBADH, SYNCRIP, IP6K1, RAB11FIP2,
NHSL1, CLSTN1, ARTN, TARS1, YLPM1, PAK2, GATM, ZNF101, PEX12, LRTM1, GREM2, ECE2, HTR2B, KDM6B, CHD1L, TIGD1, HERC2, MKRN2, RIT1, SMTNL2, CFAP96, RAPGEF4, KLRG2, CTNNAL1, IQSEC3,
ID4, SSH1, IQCK, CA10, SMOC2, ANG, PUS3, SLC22A17, EPB41L3, HLA-DOA, TTC13, UBA3, CLN3, PTPN12, ZC3H7A, ZBTB35, UEVLD, METRN, PTPN18, IRS1, ZSWIM9, GOLPH3L, PAICS, RBM3, ECSCR,
TUBA1A, SLC4A2, TPST1, HDAC1
